Set: CPC016 MCF7 24H-chlorprothixene hydrochloride-10.0
Species: Homo sapiens
Database: Enrichr library LINCS L1000 Chem Pert
Set type: genes differentially expressed after treatment with a drug or compound
Resource: https://clue.io/

Up-regulated or higher (70):
- AAK1 (AP2 associated kinase 1)
- ABCE1 (ATP binding cassette subfamily E member 1)
- ABI2 (abl interactor 2)
- ACAA2 (acetyl-CoA acyltransferase 2)
- ADH5 (alcohol dehydrogenase 5 (class III), chi polypeptide)
- AK2 (adenylate kinase 2)
- AKR1C1 (aldo-keto reductase family 1 member C1)
- ALDH9A1 (aldehyde dehydrogenase 9 family member A1)
- ALDOA (aldolase, fructose-bisphosphate A)
- APEH (acylaminoacyl-peptide hydrolase)
- APOBEC3B (apolipoprotein B mRNA editing enzyme catalytic subunit 3B)
- APOC1 (apolipoprotein C1)
- ATN1 (atrophin 1)
- ATP6V1E1 (ATPase H+ transporting V1 subunit E1)
- B9D2 (B9 domain containing 2)
- BAP1 (BRCA1 associated deubiquitinase 1)
- BATF (basic leucine zipper ATF-like transcription factor)
- BHLHE40 (basic helix-loop-helix family member e40)
- C1QA (complement C1q A chain)
- C1QB (complement C1q B chain)
- CA4 (carbonic anhydrase 4)
- CACNG5 (calcium voltage-gated channel auxiliary subunit gamma 5)
- CAMK2B (calcium/calmodulin dependent protein kinase II beta)
- CASQ1 (calsequestrin 1)
- CBFA2T2 (CBFA2/RUNX1 partner transcriptional co-repressor 2)
- CCKAR (cholecystokinin A receptor)
- CCR9 (C-C motif chemokine receptor 9)
- CDC20 (cell division cycle 20)
- CEP104 (centrosomal protein 104)
- CEP76 (centrosomal protein 76)
- CHRDL1 (chordin like 1)
- CLEC16A (C-type lectin domain containing 16A)
- CLEC1B (C-type lectin domain family 1 member B)
- CLEC2B (C-type lectin domain family 2 member B)
- CLN5 (CLN5 lysosomal BMP synthase)
- COLQ (collagen like tail subunit of asymmetric acetylcholinesterase)
- COPZ1 (coat protein complex I subunit zeta 1)
- CRBN (cereblon)
- DNAI2 (dynein axonemal intermediate chain 2)
- DNTTIP2 (deoxynucleotidyltransferase terminal interacting protein 2)
- DSG2 (desmoglein 2)
- EFCAB11 (EF-hand calcium binding domain 11)
- EIF4B (eukaryotic translation initiation factor 4B)
- EP400 (E1A binding protein p400)
- EPS8L1 (EPS8 signaling adaptor L1)
- ERBB3 (erb-b2 receptor tyrosine kinase 3)
- ESR1 (estrogen receptor 1)
- GPR65 (G protein-coupled receptor 65)
- JPT2 (Jupiter microtubule associated homolog 2)
- LAMB4 (laminin subunit beta 4)
- METTL4 (methyltransferase 4, N6-adenosine)
- MFNG (MFNG O-fucosylpeptide 3-beta-N-acetylglucosaminyltransferase)
- NFIL3 (nuclear factor, interleukin 3 regulated)
- OPRM1 (opioid receptor mu 1)
- PGAM1 (phosphoglycerate mutase 1)
- PGM1 (phosphoglucomutase 1)
- PLCE1 (phospholipase C epsilon 1)
- PPFIBP2 (PPFIB scaffold protein 2)
- PPIA (peptidylprolyl isomerase A)
- PTPN22 (protein tyrosine phosphatase non-receptor type 22)
- PTPRO (protein tyrosine phosphatase receptor type O)
- RPAP1 (RNA polymerase II associated protein 1)
- RREB1 (ras responsive element binding protein 1)
- SLC26A1 (solute carrier family 26 member 1)
- SOX11 (SRY-box transcription factor 11)
- STUM (stum, mechanosensory transduction mediator homolog)
- TANK (TRAF family member associated NFKB activator)
- TDRD3 (tudor domain containing 3)
- TMT1A (thiol methyltransferase 1A)
- TRIO (trio Rho guanine nucleotide exchange factor)

Down-regulated or lower (18):
ADRB3, PPWD1, EAF2, FERMT2, IFNA2, CEP135, MTCL1, NHLRC2, CNOT6, ERLIN1, DSN1, FXR2, CPN2, ADGRE5, EPOR, CRIPT, EZH1, CLDN15
